Gene set: CPC006 MDST8 6H-trichostatin a-10.0
Species: Homo sapiens
Database: Enrichr library LINCS L1000 Chem Pert
Set type: genes differentially expressed after treatment with a drug or compound
Resource: https://clue.io/

Up-regulated or higher (123):
- AAK1 (AP2 associated kinase 1)
- ACAT2 (acetyl-CoA acetyltransferase 2)
- ACSM1 (acyl-CoA synthetase medium chain family member 1)
- ADCK2 (aarF domain containing kinase 2)
- ADCY1 (adenylate cyclase 1)
- ADIPOR1 (adiponectin receptor 1)
- AIRIM (AFG2 interacting ribosome maturation factor)
- AKAP13 (A-kinase anchoring protein 13)
- AKAP9 (A-kinase anchoring protein 9)
- AKR1C2 (aldo-keto reductase family 1 member C2)
- AKT1 (AKT serine/threonine kinase 1)
- ALDH7A1 (aldehyde dehydrogenase 7 family member A1)
- ANGEL2 (angel homolog 2)
- ANKRD26 (ankyrin repeat domain 26)
- APAF1 (apoptotic peptidase activating factor 1)
- APBA1 (amyloid beta precursor protein binding family A member 1)
- APBB2 (amyloid beta precursor protein binding family B member 2)
- APMAP (adipocyte plasma membrane associated protein)
- APOC1 (apolipoprotein C1)
- APOE (apolipoprotein E)
- ARHGAP33 (Rho GTPase activating protein 33)
- ARHGAP35 (Rho GTPase activating protein 35)
- ATF7IP (activating transcription factor 7 interacting protein)
- ATP6V0E1 (ATPase H+ transporting V0 subunit e1)
- ATXN2L (ataxin 2 like)
- AURKA (aurora kinase A)
- BAP1 (BRCA1 associated deubiquitinase 1)
- BNIP3 (BCL2 interacting protein 3)
- C1QA (complement C1q A chain)
- C1QB (complement C1q B chain)
- CANX (calnexin)
- CARMIL1 (capping protein regulator and myosin 1 linker 1)
- CCDC144A (coiled-coil domain containing 144A)
- CCNA1 (cyclin A1)
- CD58 (CD58 molecule)
- CDK13 (cyclin dependent kinase 13)
- CDKN2D (cyclin dependent kinase inhibitor 2D)
- CHMP3 (charged multivesicular body protein 3)
- CLCA2 (chloride channel accessory 2)
- COL18A1 (collagen type XVIII alpha 1 chain)
- COL4A3 (collagen type IV alpha 3 chain)
- COPS7B (COP9 signalosome subunit 7B)
- COPZ2 (coat protein complex I subunit zeta 2)
- CRYGA (crystallin gamma A)
- CRYGB (crystallin gamma B)
- CRYGC (crystallin gamma C)
- CTNNA1 (catenin alpha 1)
- CTSS (cathepsin S)
- CTSZ (cathepsin Z)
- CYP1B1 (cytochrome P450 family 1 subfamily B member 1)
- DAG1 (dystroglycan 1)
- DCAF11 (DDB1 and CUL4 associated factor 11)
- DKC1 (dyskerin pseudouridine synthase 1)
- DKFZP434A062 (uncharacterized LOC26102)
- DNAH3 (dynein axonemal heavy chain 3)
- DNTTIP2 (deoxynucleotidyltransferase terminal interacting protein 2)
- EDNRA (endothelin receptor type A)
- EN1 (engrailed homeobox 1)
- ENDOU (endonuclease, poly(U) specific)
- FBXL12 (F-box and leucine rich repeat protein 12)
- FBXO24 (F-box protein 24)
- FBXO9 (F-box protein 9)
- FLAD1 (flavin adenine dinucleotide synthetase 1)
- FOSL1 (FOS like 1, AP-1 transcription factor subunit)
- GADD45A (growth arrest and DNA damage inducible alpha)
- GAR1 (GAR1 ribonucleoprotein)
- GOLGA1 (golgin A1)
- GRK6 (G protein-coupled receptor kinase 6)
- GRN (granulin precursor)
- H2AX (H2A.X variant histone)
- H2AZ2 (H2A.Z variant histone 2)
- HAB1
- HERC6 (HECT and RLD domain containing E3 ubiquitin protein ligase family member 6)
- HES1 (hes family bHLH transcription factor 1)
- HFE (homeostatic iron regulator)
- HLA-DRA (major histocompatibility complex, class II, DR alpha)
- HMOX2 (heme oxygenase 2)
- HNRNPL (heterogeneous nuclear ribonucleoprotein L)
- HSPH1 (heat shock protein family H (Hsp110) member 1)
- ID2 (inhibitor of DNA binding 2)
- IGHM (immunoglobulin heavy constant mu)
- IL13RA1 (interleukin 13 receptor subunit alpha 1)
- ISOC1 (isochorismatase domain containing 1)
- LIMCH1 (LIM and calponin homology domains 1)
- MAP3K4 (mitogen-activated protein kinase kinase kinase 4)
- MAPK9 (mitogen-activated protein kinase 9)
- MEIS3P1 (Meis homeobox 3 pseudogene 1)
- MELK (maternal embryonic leucine zipper kinase)
- MIF (macrophage migration inhibitory factor)
- MLLT11 (MLLT11 transcription factor 7 cofactor)
- MTERF3 (mitochondrial transcription termination factor 3)
- NCR3 (natural cytotoxicity triggering receptor 3)
- NFIB (nuclear factor I B)
- NPTN (neuroplastin)
- NPY (neuropeptide Y)
- NR0B1 (nuclear receptor subfamily 0 group B member 1)
- NR0B2 (nuclear receptor subfamily 0 group B member 2)
- NUDCD3 (NudC domain containing 3)
- OLFML1 (olfactomedin like 1)
- PAGR1 (PAXIP1 associated glutamate rich protein 1)
- PHGDH (phosphoglycerate dehydrogenase)
- PLS1 (plastin 1)
- POU5F1P4 (POU class 5 homeobox 1 pseudogene 4)
- PRG4 (proteoglycan 4)
- PRKCQ (protein kinase C theta)
- PTK2B (protein tyrosine kinase 2 beta)
- PTMA (prothymosin alpha)
- PTPN21 (protein tyrosine phosphatase non-receptor type 21)
- RASA1 (RAS p21 protein activator 1)
- RETREG2 (reticulophagy regulator family member 2)
- SNAP25 (synaptosome associated protein 25)
- STX1A (syntaxin 1A)
- TAF9B (TATA-box binding protein associated factor 9b)
- TCP10L3 (t-complex 10 like 3 (pseudogene))
- TGFB2 (transforming growth factor beta 2)
- TMEM97 (transmembrane protein 97)
- VCAM1 (vascular cell adhesion molecule 1)
- XRCC4 (X-ray repair cross complementing 4)
- ZNF430 (zinc finger protein 430)
- ZNF512B (zinc finger protein 512B)
- ZNF813 (zinc finger protein 813)
- ZNF821 (zinc finger protein 821)
- ZNF862 (zinc finger protein 862)

Down-regulated or lower (101):
AASDHPPT, ACTR2, ACTR5, ADAMTS9, ADGRE3, AHR, AIMP2, AKAP9, AKIRIN2-AS1, AKR1C1, ALX3, ANKRD2, ANO10, APRT, ARHGAP25, ARIH2, ARL1, ARL4A, ARPC2, ASGR1, ASPN, ATF1, ATP5MG, ATP6V0E1, ATP6V1C1,
ATRX, AUP1, B4GALT1, BAHCC1, BCR, C2CD2, CACNB1, CADM4, CALY, CAPZB, CASP3, CASP6, CDK5, CDK5RAP3, CHIC2, CRB1, CTRL, CYP1A1, DCAF6, DCLK2, DDX3X, DEGS1, DMAC2L, DNAJC4, EED,
ELF5, EPO, EPS8L2, FAM163A, FAM50A, FGA, FPGS, FRMPD4, GABRR2, GAPDH, GNPDA1, GPR137, GUF1, H3C8, HDC, HNRNPH3, IFNA14, IFNA2, IFT81, IL4R, ITFG2, JADE2, JMJD6, JPT2, KCNA6,
LYRM1, MAP4K5, MBOAT7, NOC2L, NR1H2, NTRK2, NUSAP1, PDE4DIP, PRR14L, RBPMS, RFC2, RFX5, RPAP1, RUVBL1, SH3BP5, SLF2, STAT5B, TCERG1, TMCO1, TNPO2, TOP2A, TPD52L2, TUBB6, UBE3C, XBP1,
XPNPEP2
